# CPC014 MCF7 6H-BRD-U64289953-10.0

Organism: Homo sapiens
Source: Enrichr library LINCS L1000 Chem Pert
Set type: genes differentially expressed after treatment with a drug or compound
Resource: https://clue.io/

Up-regulated or higher (33):
- ADAM23 (ADAM metallopeptidase domain 23)
- ALG12 (ALG12 alpha-1,6-mannosyltransferase)
- AMDHD2 (amidohydrolase domain containing 2)
- ARID1A (AT-rich interaction domain 1A)
- ASAP2 (ArfGAP with SH3 domain, ankyrin repeat and PH domain 2)
- AURKA (aurora kinase A)
- BNIP3L (BCL2 interacting protein 3 like)
- C6orf62 (chromosome 6 open reading frame 62)
- CAPG (capping actin protein, gelsolin like)
- CASP6 (caspase 6)
- CPNE6 (copine 6)
- CRISP1 (cysteine rich secretory protein 1)
- CSF2RA (colony stimulating factor 2 receptor subunit alpha)
- DAPK1 (death associated protein kinase 1)
- DBH (dopamine beta-hydroxylase)
- DOCK9 (dedicator of cytokinesis 9)
- ENDOU (endonuclease, poly(U) specific)
- FOXJ3 (forkhead box J3)
- GHR (growth hormone receptor)
- GOLGA2 (golgin A2)
- H2AC11 (H2A clustered histone 11)
- NOTCH1 (notch receptor 1)
- NOX4 (NADPH oxidase 4)
- ODR4 (odr-4 GPCR localization factor homolog)
- PDPK1 (3-phosphoinositide dependent protein kinase 1)
- PNP (purine nucleoside phosphorylase)
- PTK2B (protein tyrosine kinase 2 beta)
- SYNGR3 (synaptogyrin 3)
- TGFB2 (transforming growth factor beta 2)
- ZNF512B (zinc finger protein 512B)
- ZNF862 (zinc finger protein 862)
- ZNF91 (zinc finger protein 91)
- ZRSR2 (zinc finger CCCH-type, RNA binding motif and serine/arginine rich 2)

Down-regulated or lower (21):
- ABHD4 (abhydrolase domain containing 4, N-acyl phospholipase B)
- ALDH9A1 (aldehyde dehydrogenase 9 family member A1)
- ALDOA (aldolase, fructose-bisphosphate A)
- BCAR3 (BCAR3 adaptor protein, NSP family member)
- CD80 (CD80 molecule)
- CLEC1B (C-type lectin domain family 1 member B)
- COPB2 (coat protein complex I subunit beta 2)
- CTNND1 (catenin delta 1)
- CYP1A1 (cytochrome P450 family 1 subfamily A member 1)
- DENR (density regulated re-initiation and release factor)
- DSP (desmoplakin)
- EZR (ezrin)
- GABRR2 (gamma-aminobutyric acid type A receptor subunit rho2)
- GOSR1 (golgi SNAP receptor complex member 1)
- GPD2 (glycerol-3-phosphate dehydrogenase 2)
- GPR161 (G protein-coupled receptor 161)
- KHDRBS1 (KH RNA binding domain containing, signal transduction associated 1)
- TAF6 (TATA-box binding protein associated factor 6)
- TRAPPC6A (trafficking protein particle complex subunit 6A)
- UBE3C (ubiquitin protein ligase E3C)
- YRDC (yrdC N6-threonylcarbamoyltransferase domain containing)
